# Used Bcr-Abl1 Resitance Imatinib GSE149623 1

Organism: Homo sapiens
Source: Enrichr library RNAseq Automatic GEO Signatures Human
Set type: genes differentially expressed between conditions of a GEO RNA-seq study

Up-regulated or higher (249):
CELF2, TRPV2, GALM, PPFIBP1, PTPN7, CAP1, TIMP1, ACSM3, HMGN5, PTGS1, CEMIP2, CECR2, SLC2A3, FLCN, EEA1, SPARC, PMP22, PAK1, MESD, RYBP, MLLT11, AFF1, MAGI1, DUXAP9, RPAP3,
B2M, ACSL1, ATP2B1, PLBD2, CD52, RAP1B, STAT6, ETV4, CDC42EP3, PFN1, LAPTM5, ANXA1, TMSB4X, CARD11, IGFBP4, PCSK9, GUSB, UTRN, PXN, SLC25A25, RNASET2, ELAPOR2, SLC35F2, CMTM6, PSD4,
AL589743.1, ELOVL7, AKAP11, KAZN, PIP4K2B, UNC13D, RASA3, SPN, NIBAN1, APOBEC3B, ECM1, DIP2B, CPD, MYL4, FCGR2A, FAT1, HDAC7, INSIG1, GDA, SLC35F6, PTPRC, S100A11, APLP2, SAMSN1, GAB2,
ALDOC, SEPTIN11, DHRS11, ROBO1, CTSC, MUC1, ADGRG6, LGALS1, MINK1, MYB, PKP4, SH3BGRL3, DYSF, COPS3, ZFHX4, ESYT1, KIF21B, SIPA1L1, LSS, UBA6, SMYD3, SH3BGRL, EPB41L2, ENO3, DOCK2,
MYEOV, TTC19, TBC1D4, DOK3, FXYD5, RHOXF2B, ITSN1, GALNT5, LPCAT1, ZBTB38, ITPR1, APOC1, PIK3CG, SLC38A2, SETD7, NOSTRIN, DOCK8, HYOU1, PTMA, HSP90B1, POLR2A, GATA2, ADAMTS3, KIFAP3, PLA2G4A,
STXBP5, PHF12, IFI16, TMEM273, PLP2, ERP29, PRPSAP2, BEX4, PRKCB, SH3KBP1, ADGRE2, COL15A1, SELENBP1, PAPSS1, BRCC3, NUFIP2, WIPF1, COTL1, DIAPH1, MFGE8, SCAF11, CD53, NQO1, PPM1H, IFRD1,
B4GALT1, VAV1, STING1, NEK7, KRT10, TAOK1, XAGE1B, ABHD2, AQP3, CASP3, EMP3, WSB1, OS9, VIM, SCO1, LCP2, LCP1, CD69, MOB3B, TRIO, ANTXR2, LRRFIP1, MR1, MINPP1, ALDH4A1,
PPT1, FADS1, CDC42SE1, DOCK11, PIGS, CCND1, PELI2, ANK3, DLX4, SMCR8, SLCO4C1, AMOTL1, TNFRSF10A, ITM2A, ZDHHC2, STOM, LYZ, MBOAT7, CD3D, DNAJC12, PDIA4, STAT5A, GBE1, DCTD, HSPA5,
PTGER3, ACLY, IL2RG, NCOR1, NCKAP1L, LITAF, SMAGP, PHACTR1, MEF2C, IQSEC2, NOMO2, SH2B3, PLCL1, NT5DC3, WWC2, ESRRB, XAGE1A, SIGMAR1, MOCS1, ZNF521, SH3PXD2A, DHX33, ATP2A3, EGR1, FER,
SAMD5, MAML2, KSR1, CFH, FUT8, GIPC3, PDIA6, LRP12, TRIB2, NAV1, TMSB10, LIMA1, THUMPD1, MARCKS, USP24, CD33, ENC1, RASSF5, PDIA3, STAT3, GLUL, OXCT1, CTSH, LDLRAP1

Down-regulated or lower (250):
PTPRU, RELN, CYBB, SH3BGRL2, ZKSCAN8, COL25A1, CACNA2D2, BCR, AIF1L, SORD, ZNF134, VPS8, SLC38A1, SERPINF1, MAPRE3, SGMS1, ZNF24, XRN1, FGF11, KLHL22, SERPINI1, ABCG2, TF, TOP3B, SORD2P,
PLCL2, PTPRF, ZNF264, TUBB2B, EIF4EBP2, ITPR3, SLC7A8, MTCO1P12, FYN, PCNX1, RIMS3, TBC1D5, SOX5, TSPAN33, TLE2, TGM2, CRKL, TEAD1, CSTF2T, ZNF431, COBL, MPP2, ELOVL2, EMP2, HBE1,
PRAME, CALB1, RAB6B, GK5, DMXL2, PKLR, RAI14, CALCOCO2, OAT, PM20D2, MAGEA1, NUP214, PRXL2A, ADA, CALD1, HBZ, ACSS1, MATCAP2, MAGEB1, TANGO2, PBX1, SLC25A37, TTYH2, CYB5R2, NIN,
GABRP, ASRGL1, NDST1, SIAH2, ST3GAL5, GABRG3, MGAT4A, SPTA1, MRPL23, DNAL1, NCOA4, CITED2, GLCE, GAD1, FGFR1, RAP1GAP, GNB4, CCNYL2, GOLM1, MSI1, PSMB9, SLC25A39, ZDHHC23, ENAH, ASIC1,
HBA2, SCAPER, MAGEB2, RPP25, ANKH, HBBP1, ATP11B, GAGE1, TLE4, CYP4F29P, RNF141, ELP4, MIMS2, C22orf39, TNS1, TPTEP1, OSBPL6, UBE2H, LRP2, ABCB6, UFD1, DENND11, BET1L, HSP90AA1, ABLIM1,
ABRAXAS1, LRRK1, OR51B5, LRRN3, HOXB9, HDAC11, PHF2P2, RIPOR3, ST6GALNAC1, SLC22A4, U2SURP, HEMGN, CNOT10, BTG2, TAP1, CLTCL1, UBXN7, UBAC1, SKA1, HBG2, ABHD5, ACSL6, TAP2, SLC22A5, TENT5C,
EMILIN2, GYPA, BEND7, FAXDC2, HBG1, SESN3, NDUFB5, CT55, LYSMD2, THRB, ADAMTS20, SACK1A, CCDC32, CDCA7L, ZNF551, FXR1, XKR3, PROX1, LANCL3, RNF144A, TEX15, ADAM19, EFEMP1, HINT3, ANKRD33B,
POU3F2, RTKN2, SLC27A6, TSPAN17, KIAA1549, ZNF844, NYNRIN, MAGEA9B, TSC22D1, SLC30A10, CA1, ANKRD20A9P, SYPL2, MLF1, GAGE2A, HEPACAM2, LIFR, CHST3, DNAJB2, KEL, TMOD1, TBC1D1, DDIT4, CARS1, DNAJC6,
ERMAP, ALAS2, VSTM4, ATP7A, GPCPD1, RALGPS2, GBP5, HBD, TRANK1, MAN2A2, RHCE, CMTM4, UFM1, SEMA3F, PPOX, VAV2, TFDP2, SCG3, SLC39A8, FECH, GAGE13, ASAP2, EIF4A2, ASAH1, AKR1B1,
ABL1, TRIM44, GBP4, XK, LSM11, EIF5, FZD3, NPTXR, MXRA7, BRINP3, CTAG2, LAMB1, MERTK, NARF, MICAL2, TMOD2, DSG2, SP6, LRP4, PPP1R14C, RHD, CAV2, RAVER2, HHLA1, NPIPP1

Study: GSE149623
